# ITK KNOCKOUT MOUSE GSE12465 SAMPLE 1994

Organism: Mus musculus
Source: KEA3, kinase perturbations GEO library
Content: genes that change after a single kinase is perturbed (GEO study)

Genes (257):
Chaserr, Iglc3, Fam241a, 6720418B01Rik, A130040M12Rik, Morf4l1-ps1, Abracl, Acp5, Actb, Actn1, Actr6, Adnp, AI467606, AI504432, Akirin1, Apol7b, Armcx2, Atp10d, Atp1b3, Atp6v1d, B4galt1, Bach2, BC094435, C79468, Calm1,
Capza1, Card6, Cat, Ccm2, Ccr7, Cct5, Cd3g, Cd69, Cd8a, Cd8b1, Cd96, Ciao2b, Cmtm6, Cnn3, Coro1a, Cox7a2l, Crlf3, Cse1l, Ctsc, Cxcr4, Cyb5a, Cytip, Dapl1, Ddit4, Dgka,
Dhx15, Dhx40, Dmac2l, Dmxl1, Dnaja1, Dnajb1, Dock11, Edem1, Eed, Eif1, Eif2s3x, Eif3f, Eif3h, Eif3m, Emb, Emg1, Eno1b, Entrep3, Ets1, Fam117a, Fam78a, Fbxo11, Filip1l, Fkbp1a, Fntb,
Gbp10, Gbp2, Gbp6, Gimap1, Rps18-ps6, Gm10268, Gm10709, Gm11346, Taf9-ps, Gm12508, H3f5, Ifit1bl1, Gm19579, Gm20559, Gm3150, Gm5643, Gm6402, Gm6788, Gm8203, Gnai3, Gpr18, Gpr65, Grk6, Gt(ROSA)26Sor, Gucd1,
H2-Q7, Helz2, Hmgn2-ps1, Hnrnpa1, Hsdl1, Icam2, Ifi47, Igfbp4, Ighg, Igkv5-39, Igkv6-23, Igkv8-30, Iglc2, Igtp, Il2rg, Immp1l, Irgm2, Isg20l2, Itgae, Itgb7, Jchain, Kbtbd2, Kdm3a, Klf2, Klhl6,
Klrd1, Kpna4, Lamtor5, Lbr, Lef1, LOC100045848, LOC100503055, LOC100503721, LOC100504120, LOC381765, Lrif1, Ly75, Lypd6b, Mat2a, Mcl1, Med20, Mettl9, Mff, Mgst2, Msn, Myl12a, Nae1, Ngly1, Nlk, Nme2,
Npc2, Oasl2, Oaz1, Osbpl8, Oxct1, P2ry10, Pcbp1, Pcbp2, Pcnx3, Pdk1, Pdlim4, Pik3ip1, Ppic, Ppp1r13b, Prdx1, Prkd2, Psmb3, Psme2, Pttg1, Ifi213, Ifi209, Rab3ip, Rap1b, Rasa2, Rasa3,
Rgcc, Rnf167, Rp9, Rpa1, Rpl10, Rpl12, Rpl14, Rpl15, Rpl26, Rpl27, Rpl28, Rpl31-ps12, Rpl35, Rpl35a, Rpl39-ps1, Rpl6, Rpl7, Rpl8, Rplp0, Rps11, Rps15a, Rps17, Rps25, Rps26, Rps5,
Rps7, Rtp4, S1pr1, S1pr4, Samd9l, Saraf, Sat1, Scp2, Selenop, Sell, Sesn1, Sgk1, Skp1, Slc12a7, Slc25a5, Slc28a2, Slc35b3, Slc44a2, Smad4, Smad7, Smap2, Sptan1, Srp72, Ssh2, St8sia1,
Taf1c, Taldo1, Tcf7, Tcp11l2, Tdrp, Tent5a, Tes, Tgfbr2, Tgtp1, Tlr1, Tmem123, Tmem128, Tmem131, Tmem71, Tprg1l, Trav9d-3, Trim56, Trrap, Tsc22d3, Tstd2, Ttc13, Tubb5, Twf2, Txnip, Uba2,
Wasf2, Xist, Zfp53, Zfp809, Zfp871, Zfp955a, Zzz3
